# Doxorubicin (hydrochloride)_A549

Organism: Homo sapiens
Source: Harmonizome dataset Tahoe Therapeutics Tahoe 100M Perturbation Atlas
Set type: drug perturbation
Association: gene-drug perturbation associations by differential expression of gene following drug perturbation
Measurement: gene expression by RNA-seq

Doxorubicin (hydrochloride) perturbation in A549 cell line (Tahoe Therapeutics)

Increased expression (100):
MDM2, RNF213, FLNA, TNFRSF10B, IGF1R, FBXO22, DDB2, AHNAK2, HSPA5, FDXR, TRAPPC9, RHCG, POLR2A, CSNK1G1, XPC, SPECC1, CDPF1, ABTB3, PPM1D, PLEC, RRM2B, KCNMA1, ZSWIM6, EEF2, NTN1,
ABCC2, MON2, MSI2, PARP14, TNFRSF10A, ANKRD11, COL7A1, MORC4, TIGAR, UBASH3B, STAT3, AK1, ASTN2, SULF2, SLC38A1, APAF1, POLH, AHNAK, SRPK2, ABTB2, MAST4, DIP2C, NXN, ETV6, TPT1,
VPS13C, CASK, CHD9, SHANK2, KDM4B, ZC3HAV1, SLC39A11, ZNF337, LRMDA, TLE4, HDAC4, PLD5, TAF3, GSE1, CYFIP2, ASAP1, CD46, ANXA4, SQSTM1, KIRREL1, TNFAIP8, C3, FBN2, LARGE1, GPHN,
ABR, MLEC, PRKCE, IARS1, ARIH1, NAP1L4, FGFR1, TP53I3, PHACTR4, BTBD10, CAMTA1, RHBDD1, COL27A1, PLAU, GK, RABGEF1, ZNF37A, CERS6, ZNFX1, TANC1, DNAJA1, ACER2, ASCC3, HLA-B, ZNF654

Decreased expression (100):
AKAP12 PDE4D ARHGAP26 GAPDH MT2A ITGB1 FNDC3B PLOD2 ASPH ITGA2 MT1X KYNU TM4SF1 SERPINE1 DCBLD2 STC1 EFNA5 ANXA2 PDE10A BASP1 FLNB PHLDB2 SPTBN1 UACA TFPI
DGKD FTL RPS6 CRIM1 SPAG9 PABPC1 NPM1 RPS2 ERRFI1 TOP2A TMSB10 TRIO KLF7 GRB10 BIRC3 SMAD3 RTN4 KCTD9 PITPNC1 ELL2 ERO1A TXNRD1 TBC1D8 OSMR NDRG1
HSP90AB1 NAMPT FAM107B POTEF THSD4 ACTG1 PTPN12 NRIP1 IMMP2L PRRC2C NEDD4 KLF6 KIRREL3 VEZT ARHGAP5 BMAL2 FTH1 CYP24A1 PARD3 RICTOR DOCK5 RAI14 RNF145 CENPF NAP1L1
MSN FGD6 LDHA PFN1 MKI67 CD44 PTBP3 FMNL2 CSGALNACT1 STAT1 SBF2 ITGB5 GOLGA4 RASA2 CCDC88A UBC AKAP13 MAP1B AGFG1 GPC6 USP3 HSPD1 BNIP3L ECT2 SETD5
